# CPC006 HT29 6H-cyt997-1.0

Organism: Homo sapiens
Source: Enrichr library LINCS L1000 Chem Pert
Set type: genes differentially expressed after treatment with a drug or compound
Resource: https://clue.io/

Up-regulated or higher (100):
PSME4, AHNAK, EXOG, ACAA2, AZGP1P1, JPT2, C6orf62, GAS2, ABCF2, XYLB, CACNA1I, FAM149B1, TSPAN3, C1QA, COPZ2, SH3BP5, HNRNPAB, MROH9, TCERG1, OGT, DCAF6, ATP11A, LAMB4, TSKU, ACSF2,
IFNW1, BLTP1, CCL18, CDC14B, YIPF1, HOMER2, CYP4A11, CPN2, HLA-DRA, PNMA2, DNASE1L1, KIF22, DSG2, SEC63, CTNNAL1, EBAG9, ACSBG1, CACNG4, EPS8L1, FGF5, CD86, RAD51C, AKR1A1, DKK3, COL1A1,
AHSG, ASAP2, ANXA11, ITGB3BP, POP4, HTR5A, TMCC1, ASIC2, CACNG5, GGA2, TFDP2, AKIRIN2-AS1, ANKRA2, CREB1, CCL17, HLF, TMEM106C, EMSY, CDC40, BCLAF1, UBE2J1, AKR1B1, ASXL2, SPDL1, ATG9A,
EDEM3, P4HTM, CREB3L1, CAPZA2, HSPG2, VAV3, ARHGEF15, SORBS3, APOE, NFATC3, MIR9-1HG, DNAI2, FRMPD1, NUDT21, DGCR11, HEBP1, C1QB, SYTL2, APMAP, ATP5F1D, STUM, CENPS, HNF4G, HLTF, RBMX

Down-regulated or lower (48):
- ADAMTS2 (ADAM metallopeptidase with thrombospondin type 1 motif 2)
- AGXT (alanine--glyoxylate aminotransferase)
- AICDA (activation induced cytidine deaminase)
- ALDH9A1 (aldehyde dehydrogenase 9 family member A1)
- ALDOA (aldolase, fructose-bisphosphate A)
- ANK1 (ankyrin 1)
- AP3S2 (adaptor related protein complex 3 subunit sigma 2)
- ATP9A (ATPase phospholipid transporting 9A)
- AURKA (aurora kinase A)
- B4GALT1 (beta-1,4-galactosyltransferase 1)
- BABAM2 (BRISC and BRCA1 A complex member 2)
- BLOC1S1 (biogenesis of lysosomal organelles complex 1 subunit 1)
- BMP7 (bone morphogenetic protein 7)
- CASKIN2 (CASK interacting protein 2)
- CD7 (CD7 molecule)
- CDC42 (cell division cycle 42)
- CHIC2 (cysteine rich hydrophobic domain 2)
- CLEC1B (C-type lectin domain family 1 member B)
- COPB2 (coat protein complex I subunit beta 2)
- CREBBP (CREB binding lysine acetyltransferase)
- DDX27 (DEAD-box helicase 27)
- DDX3X (DEAD-box helicase 3 X-linked)
- DENR (density regulated re-initiation and release factor)
- EDNRA (endothelin receptor type A)
- FMO2 (flavin containing dimethylaniline monoxygenase 2)
- FOXG1 (forkhead box G1)
- GFPT1 (glutamine--fructose-6-phosphate transaminase 1)
- HBS1L (HBS1 like translational GTPase)
- HESX1 (HESX homeobox 1)
- HSPH1 (heat shock protein family H (Hsp110) member 1)
- IPO13 (importin 13)
- MAPKAPK2 (MAPK activated protein kinase 2)
- MELK (maternal embryonic leucine zipper kinase)
- NOS3 (nitric oxide synthase 3)
- NPRL3 (NPR3 like, GATOR1 complex subunit)
- NR2E1 (nuclear receptor subfamily 2 group E member 1)
- NRAS (NRAS proto-oncogene, GTPase)
- NUS1P3 (NUS1 pseudogene 3)
- PGRMC1 (progesterone receptor membrane component 1)
- PRB1 (proline rich protein BstNI subfamily 1)
- PROS1 (protein S)
- PTK2B (protein tyrosine kinase 2 beta)
- RECK (reversion inducing cysteine rich protein with kazal motifs)
- SEC61A2 (SEC61 translocon subunit alpha 2)
- SNTB2 (syntrophin beta 2)
- SOS2 (SOS Ras/Rho guanine nucleotide exchange factor 2)
- SUGCT (succinyl-CoA:glutarate-CoA transferase)
- TP53BP1 (tumor protein p53 binding protein 1)
